CPC013 VCAP 6H-cd 01333-10.0
Homo sapiens, Enrichr library LINCS L1000 Chem Pert

Set type: genes differentially expressed after treatment with a drug or compound
Resource: https://clue.io/

Up-regulated or higher (38):
- AAGAB (alpha and gamma adaptin binding protein)
- AHCYL2 (adenosylhomocysteinase like 2)
- ALDOB (aldolase, fructose-bisphosphate B)
- ANKRD12 (ankyrin repeat domain 12)
- APOC1 (apolipoprotein C1)
- ATIC (5-aminoimidazole-4-carboxamide ribonucleotide formyltransferase/IMP cyclohydrolase)
- BCL2L10 (BCL2 like 10)
- BTK (Bruton tyrosine kinase)
- CACNA1I (calcium voltage-gated channel subunit alpha1 I)
- CALY (calcyon neuron specific vesicular protein)
- CD81 (CD81 molecule)
- CENPC (centromere protein C)
- CEP97 (centrosomal protein 97)
- CTF1 (cardiotrophin 1)
- CXCR4 (C-X-C motif chemokine receptor 4)
- DDX19A (DEAD-box helicase 19A)
- DICER1 (dicer 1, ribonuclease III)
- DPM3 (dolichyl-phosphate mannosyltransferase subunit 3, regulatory)
- DTL (denticleless E3 ubiquitin protein ligase adapter)
- DUSP14 (dual specificity phosphatase 14)
- EML3 (EMAP like 3)
- EP300 (EP300 lysine acetyltransferase)
- FN1 (fibronectin 1)
- FOXG1 (forkhead box G1)
- HSPH1 (heat shock protein family H (Hsp110) member 1)
- IGHM (immunoglobulin heavy constant mu)
- KANSL1L (KAT8 regulatory NSL complex subunit 1 like)
- MELK (maternal embryonic leucine zipper kinase)
- NPBWR2 (neuropeptides B and W receptor 2)
- NREP (neuronal regeneration related protein)
- POLD4 (DNA polymerase delta 4, accessory subunit)
- PTK2B (protein tyrosine kinase 2 beta)
- SMC1A (structural maintenance of chromosomes 1A)
- SYNGR3 (synaptogyrin 3)
- TFDP1 (transcription factor Dp-1)
- TMCO1 (transmembrane and coiled-coil domains 1)
- TMEM258 (transmembrane protein 258)
- ZNF586 (zinc finger protein 586)

Down-regulated or lower (17):
- ABCD3 (ATP binding cassette subfamily D member 3)
- ACSF2 (acyl-CoA synthetase family member 2)
- ADIPOR2 (adiponectin receptor 2)
- ALDOA (aldolase, fructose-bisphosphate A)
- CGRRF1 (cell growth regulator with ring finger domain 1)
- CHRD (chordin)
- CLEC1B (C-type lectin domain family 1 member B)
- DLEC1 (DLEC1 cilia and flagella associated protein)
- DTNA (dystrobrevin alpha)
- EPHX2 (epoxide hydrolase 2)
- HNRNPH3 (heterogeneous nuclear ribonucleoprotein H3)
- IFNA14 (interferon alpha 14)
- ITSN2 (intersectin 2)
- KCNA6 (potassium voltage-gated channel subfamily A member 6)
- L1CAM (L1 cell adhesion molecule)
- OR10J1 (olfactory receptor family 10 subfamily J member 1)
- SMYD3 (SET and MYND domain containing 3)
